Host Aspergillus Fumigatus Airway GSE61955 1
Homo sapiens, Enrichr library RNAseq Automatic GEO Signatures Human

Study: GSE61955
Set type: genes differentially expressed between conditions of a GEO RNA-seq study

Up-regulated or higher (250):
AB019441.29, AC018738.2, ACTG1P11, ACTG1P2, ADAMTS6, AKIRIN1, ANKRD19P, ARHGAP5, ATAD1, ATP5MK, ATP5PF, BCL10, BLOC1S6, BLTP3B, BRD10, BZW1P2, C10orf55, C1GALT1, CAPZA2, CCNH, CCNT1, CDHR3, CDV3, CFAP20DC, CFAP54,
CFAP74, CH17-12M21.1, CH17-478G19.2, CHD1, CIMIP2A, CLK1, CNST, COX6B1P4, CPEB4, CTC-454I21.3, CUL5, CXCL8, CYSLTR1, DENR, DIS3, DLEC1, DUS4L, DUSP16, EIF2A, EIF2S2P4, EIF3FP3, EIF4A1P4, EIF4BP7, EIF5AL1, ETFRF1,
EXOSC3P1, F3, FAM25C, FAM3C, FAM91A3P, FASTKD5, FBXO45, FCHO2, FOXN2, GAPDHP21, GDA, GNG4, GNL3, GOLGA8S, GPR82, GPS2P1, GS1-114I9.3, GTF2H2C, H2BC12L, HAVCR2, HBG2, HERC2P5, HERC2P8, HHLA2, HIVEP2,
HMGA1P1, HMGB1P5, HSD17B12, HSP90AA6P, HSP90AB2P, HYPK, IL6, IMPA1, INHBA, IPO8P1, ISCA1, ITSN2, JSRP1, KB-1396H2.2, KLF5, KLK14, KRT75, KRT76, KRT8P18, LDHAP7, LGMNP1, LILRB5, LIN7C, LRRC4, LSM12P1,
LYPLA1, MAP4K3, MAP4K5, MAPK1IP1L, METTL5, MIPOL1, MOSPD2, MRPL3, MRPS36P1, MTCO3P22, MTND2P28, MTND4P12, MTND4P24, MTND4P35, MTRNR2L10, MTRNR2L3, MTRNR2L4, MTRNR2L6, MTRNR2L8, MXD1, MYO1B, MYT1L, NACA3P, NBEAL1, NDUFC2-KCTD14,
NEDD4, NOCT, NOS2P3, NPM1P8, NT5C3AP1, ODAPH, ORC4, ORMDL1, PANK3, PARP1P1, PARP4P1, PDCD6IPP1, PIPSL, PITPNB, PKIB, PON2, PPP1R14BP3, PPP4R2, PPP6C, PPTC7, PRDM1, PRELID1P1, PRKAA1, PSMC1P2, PTBP3,
PTENP1, PTPN12, PTPN2, RAB18, RAB4B-EGLN2, RAC1P2, RASA2, RBBP4P1, RLIG1, RND3, RP11-1012A1.4, RP11-1223D19.2, RP11-1378G18.1, RP11-169K16.8, RP11-183G22.1, RP11-278C7.1, RP11-302I18.1, RP11-317N8.4, RP11-326A19.5, RP11-343H5.4, RP11-344P13.3, RP11-439L8.2, RP11-467L13.5, RP11-47I22.4, RP11-48B14.1,
RP11-641D5.1, RP11-64K7.1, RP11-651P23.4, RP11-665C16.9, RP11-692N5.2, RP11-77H9.1, RP11-83M16.3, RP11-889L3.4, RP4-576H24.4, RP4-765C7.2, RPL12P38, RPL13P12, RPL17-C18orf32, RPL21, RPL23AP42, RPL36A-HNRNPH2, RPL3P2, RPL5P25, RPL5P29, RPL5P8, RPS27, RPS2P46, SACK1B, SENP6, SERPINB2,
SH3GLB1, SKIL, SLC25A5P1, SNRPGP2, SNW1, SOCS6, SPOPL, SREK1IP1, SSBP1, STK24P1, SUB1, SULT1B1, SYN2, SYNJ2BP-COX16, TAB3, TAF1D, TC2N, TDG, TECRP1, TENT2, TF, TGIF2-RAB5IF, THOC7, TNF, TNPO1,
TPD52, TPMT, TPMTP1, TPT1P4, TRAF6, TUBB2BP1, TWF1, TXNL1, UBE2E1, UBE2K, UBE2V1, UBE2V2, UGCG, UQCRFS1P1, URGCP-MRPS24, USP53, VPS37A, WASHC4, YWHABP2, ZFP42, ZNF146, ZNF292, ZNF430, ZNF90, ZNF91

Down-regulated or lower (250):
CHP2, KRT16P5, CTU1, ZNF775, TAF6L, SLX1A, USP19, RPS2P7, ARHGEF19, UBA7, FSTL4, AGAP2, DPF2, SAC3D1, ASPHD1, MAN1B1, NPIPA3, BCORL1, AL135787.1, PTPRS, NSMF, LMNTD2, FAM20C, TWIST1, CFAP92,
IGFL4, TRAPPC14, TSR3, SLC4A3, ENDOG, ARHGEF40, NOS1AP, BPHL, KLRK1, SLC13A4, LRRC37A17P, OSBPL5, GABRA2, DPY19L2, SPPL2B, PRR12, ARHGEF16, DGAT1, AC007326.1, XAF1, SPEG, NISCH, MROH7, COMMD4, CNPPD1,
CITED1, PORCN, TRIP6, IGFBP2, MCAM, FBXL9P, LTB4R2, C1S, GPANK1, PYGO2, NBL1, BAIAP2L2, RP11-989E6.13, RIN1, SIVA1, OR2C3, BAALC, RP11-673C5.1, FGF23, UNC93B1, CORO1A, GLS2, ZNF324, ITPA, PPP1R35,
ZC3H3, DCP1B, ZNF133, TMEM160, NPDC1, OCEL1, CDK10, CYB561D1, PROSER3, CUL7, UGT8, LINC02898, IFI6, NR2F6, SH3GL1P3, AC026248.1, PRR22, ZNF629, RNF26, RP11-51F16.8, AC129492.1, CCDC71, GPM6A, TYSND1, TRIB2,
TPGS1, NDUFAF8, RP11-864N7.2, CDIPT, AC027682.1, PLA2G4D, TRIM41, PMVK, ZBTB16, SPNS1, CYP46A1, UQCRFS1, FAM107A, NKPD1, PRH1-PRR4, RHEBP1, MAZ, PHETA1, ZNF865, SLC33A2, RDH16, P3H3, SELENOO, HLA-DQA1, ITM2C,
SCAF1, GAPDHS, INKA1, PDF, MRPS34, NT5DC2, SAMD3, RP11-763B22.3, PTMS, MAB21L3, MT-ATP8, NME4, PPP1R9B, BAG1, F8A3, H3P6, TAPBPL, C18orf32, RPL6P27, SIX5, TSNARE1, FAM47E, LAMA4, RPS28P7, TBX1,
ELMO3, LRRC14, NICOL1, FGF13, FBXL15, DMRT2, ANKRD30BL, ITPK1, GSTT2B, MTRNR2L12, ZNF446, SMPD3, TAF1C, TEPSIN, GADL1, PWP2, HSD17B1, SLC4A2, RP11-475C16.1, RP11-550F7.1, ORMDL3, KCNJ6, RAD9A, SLC16A13, RP11-1212A22.4,
CCDC102A, FAM169BP, CAVIN3, CH507-9B2.3, ZNF384, ST6GALNAC6, LEMD2, NEGR1, RIMBP3, RP11-466H18.1, CTD-2369P2.10, POM121B, KIAA0825, PEDS1-UBE2V1, FBXO15, METRN, RPL3L, KHSRPP1, ENKD1, RASL10B, KLF15, CENPB, GHDC, ZNF444, SHISA9,
SOX12, DGKQ, TMEM161A, GAS1, C1orf35, S1PR5, ERVW-1, PGP, NHERF1, DGCR6, ZNF581, CNNM3, ZNF579, IGFBP4, AC010970.2, USB1, EHBP1L1, GSTM4, H4C9, RP11-949J7.8, RP11-536C10.3, HLA-F, STK11IP, FBXO2, OGFOD2,
TMEM238, BRAT1, SIX2, ACADS, CTA-963H5.5, HSFX1, AC016577.1, SLC17A7, INPP5E, EPHA1, MICALL2, PCOLCE, SYS1-DBNDD2, KRT27, IRF3, AC244489.1, BAHCC1, IKBKGP1, ANTKMT, IMPDH1, NUDT8, AC138517.6, SHISAL2A, CHMP1A, PPP1R37
